Organism: Homo sapiens
Source: Harmonizome dataset RummaGEO Gene Perturbation Signatures
Set type: gene perturbation
Association: gene-gene perturbation associations by differential expression of genes across RNA-seq samples from NCBI GEO
Measurement: gene expression by RNA-seq

Increased expression (771):
METTL4, CCDC34, AKAP10, RBSN, PSMD10, ANKRD36C, FURIN, SLC39A11, CDCA8, EIF4ENIF1, TMEM165, FNDC3A, SPCS3, MMUT, MYLIP, GALNT1, SMARCD3, CKLF, SLC43A2, KLC1, SERPING1, CNOT2, SERPINB1, ANKRD44, CHI3L1,
DTX3L, LGALS3BP, PRMT2IP, WDFY1, VAPA, ZNF181, ZNF292, DCAF11, MYL12B, TRAFD1, CCDC92, RARA, STARD4, ZFAND6, IFIT3, MIDEAS, NOD2, OPLAH, PALS1, ERVK3-1, MICU2, ITGA7, TMEM41B, IL10RB, CD81,
SLC30A7, CCHCR1, ZDHHC3, KYNU, JADE2, NXF3, RUNX3, PTGER4, P4HB, GCDH, GPCPD1, VSIR, PARP6, TMEM64, CORO7-PAM16, CDK2, ITCH, PARP10, DERL1, ISY1-RAB43, NFKBID, PTEN, WWP2, ETV7, PRRC2A,
RECQL5, CALCOCO1, TET2, HNRNPUL2, CFLAR, DMXL2, SUMO1, IRF2BPL, AZU1, TRPC4AP, ANKRD36, MYOF, THEMIS2, SAMD9, HERC5, ZNF445, PSMD14, CYB5R3, XAGE1A, ITGB5, CD46, CSNK2B, SLC26A6, TGM2, HELZ2,
HIF1A, ING1, PPARD, AGXT, SNRNP48, NPC1, PPP2R5A, PRMT2, VAT1, GBP1, PRAM1, BMPR2, GIPR, INHBA, NEMP1, HEXA, ABL2, HDAC4, PLAC8, NADK, RRM1, IFIH1, PLGRKT, CNN2, DDX3Y,
CRNKL1, HSD17B4, S100A4, TMEM170B, RLIM, ADIPOR2, DPP8, TPI1, CDC5L, ERAP2, DYRK2, DIAPH3, NRDE2, TMED2, FRY, ZNF789, CHST12, WDR27, RAB20, PLA2G15, SNX27, ZDHHC17, ANLN, LPAR2, FTH1,
POTEF, GBP2, NABP1, SLCO4C1, AZIN2, CSF3R, CD244, YTHDF3, NUDT19, ZNF644, BST2, FIGNL1, MICA, ERP29, ST3GAL2, HTATIP2, FCER1G, EIF2AK2, PDXP, PDE6D, RNF41, STK39, FAM120A, RAB3D, ATP6V0C,
PHKB, NFAM1, SCD, TNIP1, RHBDD1, BTN2A2, HS6ST1, LACTB2, TYW5, IRF1, MX1, PYGL, AGTRAP, TMEM14B, EDEM1, MUS81, C3, MCM3, HLA-B, PANK2, ALDOC, PCMTD2, NBEAL2, CD4, CTSL,
CD38, HLA-DRA, FANCF, GTF2H3, PPP2R2D, PPP4R1, CYP1B1, EML2, FBXL17, UXS1, ACSS2, FCGR1A, TMEM184C, ING4, CST7, FBXO46, PMP22, NDRG1, SYCP2L, PARP14, PLOD1, COQ10B, SLC37A4, RAB21, IFI44,
RHOC, PLD3, SOD2, MEFV, HMGCS1, ACD, NACC2, GLG1, TRIM5, BPI, POGZ, MTCH1, PDCL, CTSS, KLHDC7B, EGR1, ATF7IP2, TLR4, RNF19A, IRF9, CASP4, PMFBP1, LGALS3, ICAM1, EHBP1L1,
PLPP6, GBP5, CIMAP1B, HLA-C, DPM1, CMPK2, ACAP1, ZNF236, ST3GAL4, SLFN11, SLC38A1, HDHD2, CDIP1, UBE2F, KIAA1191, RBM41, SFTPA2, UBE2K, TBKBP1, ADAR, UQCR11, TMEM164, GABPA, MOGAT1, PSME2,
C22orf39, GTPBP3, EPX, OPTN, HLA-E, SLC15A2, PARP9, INAVA, SUV39H1, ADGRG3, TAPBP, TNFSF13B, IL21R, FAF1, PLEKHA3, CAP1, DPEP2, SIRPB1, ANKRD13A, STAT2, DOCK2, WARS1, TROAP, TSC1, ATP6V0E1,
ELANE, S100A11, TMEM45A, SDCBP, G6PC3, FADS2, ANXA1, ARMH1, RAB13, TMSB10, RHBDF2, APOL1, GAS7, LGALS1, ASAH1, PM20D1, B4GALT1, SCO2, UNC5C, BNIP3L, PPP1CB, ECPAS, RAD54L, CYREN, SIAH2,
HIVEP2, COX20, SPAG6, SIGLEC1, STAT6, HLA-A, ZNF699, MSRB3, CTSD, COQ9, GDI1, PIKFYVE, CYFIP1, NLRC5, FKBP5, GBE1, BTN3A1, SRPRA, FTL, ITGB2, POMK, TXNL1, DUT, CALCOCO2, WDFY3,
GNPDA1, PABIR2, NRIP3, ADRB2, PPP1R15B, LY6E, JAK2, TOP1, SPRY2, CFAP36, TNK2, DDX60L, RBCK1, SEPTIN6, ORMDL2, PHGDH, PSENEN, BASP1, RAB24, NUP50, TKT, SEC14L2, RGS16, EPM2AIP1, ARID5A,
FLNA, SLC35B2, LOC112694756, MSRB1, EIF2B3, PLCXD1, ATOSB, MYO1F, BAZ2A, RAB5C, MKNK2, ORM1, NSRP1, SFXN3, IPCEF1, NDUFA9, BAZ1A, HOMER3, MRC2, ALOX5AP, CTSB, GSTO1, GRN, CD52, MBOAT7,
OAS3, UBR7, PPIE, PDE3B, APOC1, BATF2, GABPB2, SYNGR2, PCMT1, SRC, NCAPD3, ATG9A, ERP44, GBP4, RUNX2, ZNF75D, TYK2, CRLF3, ARLN, RBM33, FANCA, GRAMD1B, GOSR2, CFAP119, SNX5,
IFI6, RASSF4, CD74, ERI1, ANKIB1, DENND3, INSIG1, BTG1, SUDS3, UBC, SUSD1, UBXN4, DENND5A, ERG28, LARP4B, MTMR4, MTERF4, FBXO38, LIN7A, TSPOAP1, DNAH1, SLC44A1, CXCL10, ZNF799, KIF20B,
SELPLG, STAT5B, MTMR1, PAPSS1, IFI30, ZNF3, HSD3B7, MEST, CMTM6, RMI2, CDK5RAP3, NHLRC2, SCARB2, ANKZF1, ZNF791, COMMD6, MSMO1, MAPK14, ABHD16A, QSOX1, OLR1, EIF3K, IQSEC1, ITPRIPL2, FCGRT,
SURF1, GOLT1B, EVI2A, RFLNB, CCNA1, AARS1, GSTZ1, TM2D2, IFI44L, BCORL1, GCHFR, ZNF865, ATP6V1D, CCDC93, FBXO28, RHOBTB3, RAD51AP1, RPA3, NKTR, TRIM25, CMTR1, FLOT2, NFX1, TMEM129, CDC16,
CD68, CITED2, TMEM150B, PIK3R5, CTC1, CRK, LCOR, EPSTI1, PIK3CB, B9D1, C19orf12, FBXO5, WRAP73, RUMY1, SEC14L3, RAD9A, FBXO42, SORL1, ZMYM3, LAMC1, METTL25B, CAPN3, RPS10, BCL2L13, TRAPPC14,
DDX60, NFKB2, NF1, RING1, TNFRSF14, TXNDC11, BCL2L11, NBPF14, MED15, COL9A2, UBE2M, PPP1R12B, SOCS4, CHMP5, GON4L, UBA7, CEBPA, CRIPT, CES1, FRYL, ZNF140, NCF1, TBL3, PPIP5K1, PPP1R12A,
C6orf62, COL9A3, ENO2, KIAA0319L, EIF3G, LAP3, LNPEP, AP1S2, CNOT11, NBPF11, KPNA5, HIP1, CHTOP, NDUFV2, CEBPE, HIC2, LMO7, SOCS1, ATP2C1, TMEM50B, FANCD2, KANSL1L, QPRT, ZCCHC2, MVK,
SNX20, CCND3, KCTD20, FGR, GGA2, ENO1, PDE1B, TRAF3, RAPGEF1, STAM2, ARID3B, CXCL9, DGUOK, RBM23, CDC7, ZNF84, OAS2, MSL1, TRIM14, BLVRB, SRGN, MIGA2, APOC2, POFUT4, CLCN6,
PRTN3, DYSF, LRRK2, ZBTB16, CUL1, E2F8, ZMIZ1, ALG9, DUSP3, IFI35, GALT, HECTD4, TTR, IMPACT, ZNF808, LZTS1, GLO1, MLXIPL, YTHDC1, PTPN1, PLAAT4, XPOT, DDX11, CPEB4, TAGLN2,
UBE4A, NDUFB8, OTOF, RFWD3, SAMD9L, C4B, LPCAT2, MAD2L1BP, LIMK2, CEP44, PPP1CC, ALCAM, MNDA, PGK1, PSMB9, SF3A1, HEATR5A, SOS1, TANK, TNS3, RPS21, TTYH3, LUC7L2, HLTF, C4A,
PRDX5, IRF7, BLOC1S3, SNTB1, DHRS3, IKBKB, S100PBP, CD63, SAR1A, SUN1, ADAMDEC1, MVP, NKG7, GCFC2, ST3GAL1, SECISBP2, KATNBL1, ZSCAN30, DHX37, TNFSF10, UBE2L6, ZNF395, CDK5RAP2, HOMER2, ATP6V1E1,
GRINA, ABHD4, PAPLN, CD70, PRKCSH, SLK, PSMB8, UBL5, CYBB, H6PD, CD82, ALAS1, CTSH, FDPS, TBCC, SF3B3, IRF2BP2, XAF1, ALG10B, RNF213, CEBPB, PSMB10, ORAI3, TUBA4A, VIM,
ZBTB2, GLUL, IFI27, NDUFAB1, COPS8, NCOA2, MRS2, SAFB, ADIPOR1, ZIM3, SLC2A3, CNPY3, GOLGA8O, CYTH1, VENTX, B2M, MCEMP1, SPON2, C8orf82, DNPEP, ILK, AP5B1, EVL, GLIPR2, VPS13B,
ANKRD22, PSMA6, SLC11A1, POLR3A, FOS, GGT1, LIMK1, FNBP4, TRAPPC2L, TMSB4X, DLC1, TNRC18, SLAMF8, HNRNPLL, SHPRH, BRD2, HIGD2A, PIWIL4, SEC62, SRGAP2B, TNFAIP2, ZNF267, SETX, CNIH1, ACOT13,
FUCA1, SPAG9, KCNAB2, PLPPR3, GNS, STAT1, TAF11, NNT, HERPUD2, FASN, SSH3, TK1, IVNS1ABP, FLNB, SLC1A5, ITGB7, ZBTB7B, ST3GAL3, LACTB, SHISA5, NUP205

Decreased expression (21):
ATP6V1C2 CACNB3 CADM1 CSPG4 CYSLTR1 DCBLD1 DUS2 LYRM2 MFSD8 NAGPA RTL6 SELENON SMIM11 SNX24 STX1A TSC22D2 UBTD2 USP35 ZBED3 ZMAT1 ZNF185

Set: GSE246335_4_v_5_tp53_human
molm13 tp53+/+ resting replicate na cell line human aml tp53 wt none vs molm13 tp53 / co incubated anti cd33 car cell replicate na line human aml ko therapy (RummaGEO, )
Study: GSE246335
Link: https://rummageo.com/term-search?q=GSE246335
